# Quinestrol_HS-578T

Organism: Homo sapiens
Source: Harmonizome dataset Tahoe Therapeutics Tahoe 100M Perturbation Atlas
Set type: drug perturbation
Association: gene-drug perturbation associations by differential expression of gene following drug perturbation
Measurement: gene expression by RNA-seq

Quinestrol perturbation in HS-578T cell line (Tahoe Therapeutics)

Increased expression (100):
- COL6A3 (collagen type VI alpha 3 chain)
- CDH13 (cadherin 13)
- HSP90B1 (heat shock protein 90 beta family member 1)
- SPOCK1 (SPARC (osteonectin), cwcv and kazal like domains proteoglycan 1)
- NDRG1 (N-myc downstream regulated 1)
- FNDC3B (fibronectin type III domain containing 3B)
- KCNMA1 (potassium calcium-activated channel subfamily M alpha 1)
- TRIO (trio Rho guanine nucleotide exchange factor)
- CADM1 (cell adhesion molecule 1)
- FBN1 (fibrillin 1)
- HSPA5 (heat shock protein family A (Hsp70) member 5)
- COL5A1 (collagen type V alpha 1 chain)
- HIVEP2 (HIVEP zinc finger 2)
- PLOD2 (procollagen-lysine,2-oxoglutarate 5-dioxygenase 2)
- JARID2 (jumonji and AT-rich interaction domain containing 2)
- CANX (calnexin)
- UBR5 (ubiquitin protein ligase E3 component n-recognin 5)
- PDE10A (phosphodiesterase 10A)
- TTC3 (tetratricopeptide repeat domain 3)
- ZSWIM6 (zinc finger SWIM-type containing 6)
- PTK2 (protein tyrosine kinase 2)
- EXT1 (exostosin glycosyltransferase 1)
- GBE1 (1,4-alpha-glucan branching enzyme 1)
- FMNL2 (formin like 2)
- LPP (LIM domain containing preferred translocation partner in lipoma)
- NAV2 (neuron navigator 2)
- FNIP1 (folliculin interacting protein 1)
- SLC5A3 (solute carrier family 5 member 3)
- COL7A1 (collagen type VII alpha 1 chain)
- CAMTA1 (calmodulin binding transcription activator 1)
- GOLGB1 (golgin B1)
- ARRDC3 (arrestin domain containing 3)
- PABPC1 (poly(A) binding protein cytoplasmic 1)
- ATXN1 (ataxin 1)
- BNIP3L (BCL2 interacting protein 3 like)
- PICALM (phosphatidylinositol binding clathrin assembly protein)
- SQSTM1 (sequestosome 1)
- ANKRD11 (ankyrin repeat domain 11)
- EFNA5 (ephrin A5)
- RUNX1 (RUNX family transcription factor 1)
- DOCK5 (dedicator of cytokinesis 5)
- EGFR (epidermal growth factor receptor)
- COL1A2 (collagen type I alpha 2 chain)
- AGAP1 (ArfGAP with GTPase domain, ankyrin repeat and PH domain 1)
- SOD2 (superoxide dismutase 2)
- MAP4 (microtubule associated protein 4)
- NALF1 (NALCN channel auxiliary factor 1)
- CCNY (cyclin Y)
- MACF1 (microtubule actin crosslinking factor 1)
- RND3 (Rho family GTPase 3)
- ESYT2 (extended synaptotagmin 2)
- SFPQ (splicing factor proline and glutamine rich)
- IARS1 (isoleucyl-tRNA synthetase 1)
- BTBD9 (BTB domain containing 9)
- SPAG9 (sperm associated antigen 9)
- PFKFB4 (6-phosphofructo-2-kinase/fructose-2,6-biphosphatase 4)
- PDIA5 (protein disulfide isomerase family A member 5)
- CALU (calumenin)
- CDK13 (cyclin dependent kinase 13)
- ASPH (aspartate beta-hydroxylase)
- GOLGA4 (golgin A4)
- PTPRG (protein tyrosine phosphatase receptor type G)
- MYO10 (myosin X)
- CTNNA1 (catenin alpha 1)
- ZFAND3 (zinc finger AN1-type containing 3)
- GFPT1 (glutamine--fructose-6-phosphate transaminase 1)
- CALR (calreticulin)
- PPP1R15A (protein phosphatase 1 regulatory subunit 15A)
- DPYSL2 (dihydropyrimidinase like 2)
- PTPRM (protein tyrosine phosphatase receptor type M)
- CMIP (c-Maf inducing protein)
- PPP6R3 (protein phosphatase 6 regulatory subunit 3)
- ADM (adrenomedullin)
- HIPK2 (homeodomain interacting protein kinase 2)
- GRB10 (growth factor receptor bound protein 10)
- HYOU1 (hypoxia up-regulated 1)
- GANAB (glucosidase II alpha subunit)
- MTDH (metadherin)
- HSPA9 (heat shock protein family A (Hsp70) member 9)
- TBC1D22A (TBC1 domain family member 22A)
- HDAC9 (histone deacetylase 9)
- MRTFA (myocardin related transcription factor A)
- ERO1A (endoplasmic reticulum oxidoreductase 1 alpha)
- JUN (Jun proto-oncogene, AP-1 transcription factor subunit)
- FUS (FUS DNA/RNA binding protein)
- MYH9 (myosin heavy chain 9)
- AHNAK (AHNAK nucleoprotein)
- CHD1 (chromodomain helicase DNA binding protein 1)
- TNS1 (tensin 1)
- NEDD4L (NEDD4 like E3 ubiquitin protein ligase)
- OGA (O-GlcNAcase)
- RAB1A (RAB1A, member RAS oncogene family)
- FGFR1 (fibroblast growth factor receptor 1)
- HOOK2 (hook microtubule tethering protein 2)
- STC2 (stanniocalcin 2)
- CXCL8 (C-X-C motif chemokine ligand 8)
- CD109 (CD109 molecule)
- ABL2 (ABL proto-oncogene 2, non-receptor tyrosine kinase)
- RAB7A (RAB7A, member RAS oncogene family)
- SDC2 (syndecan 2)

Decreased expression (100):
FN1 GAPDH MT2A SERPINE1 TMSB10 VIM SPARC TFPI LGALS1 IGFBP3 CD44 FTH1 FTL LDHA RPL35A DPYSL3 B2M LOC112694756 MT1X TIMP1 PALLD S100A9 PKM DPYD EGR1
HLA-B POSTN MAP1B PFN1 OSMR CYB5R3 GLIS3 IGFBP7 TAPBP LOX RPS19 ICAM1 EDIL3 PDE4D NKAIN3 RPL19 PTMA IFI6 PAPPA ZBTB20 HAS2 BSG HMGA1 TPI1 ITGA5
TM4SF1 MBNL1 RPL8 RIPK2 ANKRD28 RPL23 AXL STC1 S100A6 JAK2 RPL28 RPS6 TOP2A SLC7A2 WWTR1 SH3BGRL3 TAGLN2 RPS8 TMSB4X HLA-A ARHGAP29 UQCRB INHBA RPL12 NRP1
POTEF IFITM3 RACK1 RPL36 SBF2 CALM1 LTBP1 CALM3 RPL26 LIMA1 MYADM RPS14 KLF7 CST3 PHLDB2 FAM20C RPL32 MARCKS DUSP6 PSD3 UBC VCAN PARP14 MX2 RPS5
